# Berbamine (dihydrochloride)_COLO 205

Organism: Homo sapiens
Source: Harmonizome dataset Tahoe Therapeutics Tahoe 100M Perturbation Atlas
Set type: drug perturbation
Association: gene-drug perturbation associations by differential expression of gene following drug perturbation
Measurement: gene expression by RNA-seq

Berbamine (dihydrochloride) perturbation in COLO 205 cell line (Tahoe Therapeutics)

Increased expression (100):
NDRG1, SORBS1, GNPDA1, ERRFI1, SYNE2, EGLN3, SCARB1, GPRC5A, LOC112694756, SRRM2, SNTB1, RAD51B, ZMYND8, NKD1, TC2N, ABHD2, EFHD2, SH3PXD2A, ALPK1, RNF149, BCLAF1, ARRDC3, DSCAML1, ARHGEF10L, ABCC3,
KIF16B, STK39, ATP2C2, STYXL2, EIF4H, IGF1R, NEDD9, DYNC2I1, PTBP3, CDK5RAP3, GRK3, ZNF395, SERINC5, USP54, CORIN, PADI1, CEMIP2, PCED1B, RAPGEF1, MUC13, KCTD3, OGT, PPARGC1A, ARHGEF3, CACNA1D,
MYH9, HGD, MEIS2, SP3, PDZD8, NUMA1, AFF1, NAALADL2, KIF2A, ENOSF1, NCOR2, FOSL2, JUP, MYO7B, GBE1, PCSK6, WDR45B, MSI2, CHST15, CHST11, RERE, APOL2, CLMN, STEAP3, MYO10,
SF3B1, OCLN, TMEM63A, OASL, ARHGEF28, YEATS2, CSTPP1, SPATA6L, GAK, NEK6, DNM2, SYTL3, SLC6A6, GUCD1, MBOAT2, GRIN2B, EPB41L1, DAPK2, PCK1, TMEM245, MPRIP, CCNL1, HNRNPD, SLC22A23, DERA

Decreased expression (100):
- HSPA5 (heat shock protein family A (Hsp70) member 5)
- HSP90B1 (heat shock protein 90 beta family member 1)
- TPT1 (tumor protein, translationally-controlled 1)
- GAPDH (glyceraldehyde-3-phosphate dehydrogenase)
- B2M (beta-2-microglobulin)
- UBC (ubiquitin C)
- LCN2 (lipocalin 2)
- PTMA (prothymosin alpha)
- ENO1 (enolase 1)
- HLA-B (major histocompatibility complex, class I, B)
- CANX (calnexin)
- LMO7 (LIM domain 7)
- TMSB10 (thymosin beta 10)
- SCD (stearoyl-CoA desaturase)
- FTL (ferritin light chain)
- JUN (Jun proto-oncogene, AP-1 transcription factor subunit)
- PKM (pyruvate kinase M1/2)
- CALR (calreticulin)
- RPL23 (ribosomal protein L23)
- PERP (p53 apoptosis effector related to PMP22)
- IFI6 (interferon alpha inducible protein 6)
- PDIA3 (protein disulfide isomerase family A member 3)
- GCLC (glutamate-cysteine ligase catalytic subunit)
- RPS6 (ribosomal protein S6)
- DNAJC3 (DnaJ heat shock protein family (Hsp40) member C3)
- PDIA4 (protein disulfide isomerase family A member 4)
- P4HB (prolyl 4-hydroxylase subunit beta)
- INTS6 (integrator complex subunit 6)
- AHNAK (AHNAK nucleoprotein)
- SP100 (SP100 nuclear body protein)
- AHI1 (Abelson helper integration site 1)
- PABPC1 (poly(A) binding protein cytoplasmic 1)
- PARP14 (poly(ADP-ribose) polymerase family member 14)
- EPCAM (epithelial cell adhesion molecule)
- VMP1 (vacuole membrane protein 1)
- UBR2 (ubiquitin protein ligase E3 component n-recognin 2)
- TTC3 (tetratricopeptide repeat domain 3)
- GOLGB1 (golgin B1)
- GFPT1 (glutamine--fructose-6-phosphate transaminase 1)
- PGK1 (phosphoglycerate kinase 1)
- EIF1 (eukaryotic translation initiation factor 1)
- ARL6IP1 (ARL6 interacting reticulophagy regulator 1)
- RPS8 (ribosomal protein S8)
- RPL12 (ribosomal protein L12)
- WSB1 (WD repeat and SOCS box containing 1)
- AKAP13 (A-kinase anchoring protein 13)
- RNF213 (ring finger protein 213)
- RAB7A (RAB7A, member RAS oncogene family)
- RPS27A (ribosomal protein S27a)
- LYZ (lysozyme)
- CTNNA1 (catenin alpha 1)
- TM4SF1 (transmembrane 4 L six family member 1)
- RPL19 (ribosomal protein L19)
- ELF3 (E74 like ETS transcription factor 3)
- RPL26 (ribosomal protein L26)
- FNDC3B (fibronectin type III domain containing 3B)
- AP3B1 (adaptor related protein complex 3 subunit beta 1)
- MAP7 (microtubule associated protein 7)
- RRBP1 (ribosome binding protein 1)
- SPAG9 (sperm associated antigen 9)
- ANKHD1 (ankyrin repeat and KH domain containing 1)
- RIGI (RNA sensor RIG-I)
- RPS24 (ribosomal protein S24)
- RPLP1 (ribosomal protein lateral stalk subunit P1)
- EGR1 (early growth response 1)
- CALM2 (calmodulin 2)
- RPS3 (ribosomal protein S3)
- ACBD3 (acyl-CoA binding domain containing 3)
- GOLGA4 (golgin A4)
- MX2 (MX dynamin like GTPase 2)
- ASPH (aspartate beta-hydroxylase)
- TM9SF2 (transmembrane 9 superfamily member 2)
- TJP1 (tight junction protein 1)
- SPTBN1 (spectrin beta, non-erythrocytic 1)
- S100A10 (S100 calcium binding protein A10)
- HSP90AA1 (heat shock protein 90 alpha family class A member 1)
- FNDC3A (fibronectin type III domain containing 3A)
- COPB1 (coat protein complex I subunit beta 1)
- LDHA (lactate dehydrogenase A)
- MYO1E (myosin IE)
- H1-0 (H1.0 linker histone)
- HSP90AB1 (heat shock protein 90 alpha family class B member 1)
- XAF1 (XIAP associated factor 1)
- S100A6 (S100 calcium binding protein A6)
- HSPA9 (heat shock protein family A (Hsp70) member 9)
- NAMPT (nicotinamide phosphoribosyltransferase)
- MORF4L2 (mortality factor 4 like 2)
- EXT1 (exostosin glycosyltransferase 1)
- ARHGAP5 (Rho GTPase activating protein 5)
- STAT1 (signal transducer and activator of transcription 1)
- MT2A (metallothionein 2A)
- RPS19 (ribosomal protein S19)
- HM13 (histocompatibility minor 13)
- TMEM87A (transmembrane protein 87A)
- IFIT3 (interferon induced protein with tetratricopeptide repeats 3)
- STAU1 (staufen double-stranded RNA binding protein 1)
- RPL37A (ribosomal protein L37a)
- TMC5 (transmembrane channel like 5)
- ZC3H13 (zinc finger CCCH-type containing 13)
- NPM1 (nucleophosmin 1)
